LJP005 MCF7 24H-neratinib-1.11
Homo sapiens, Enrichr library LINCS L1000 Chem Pert

Set type: genes differentially expressed after treatment with a drug or compound
Resource: https://clue.io/

Up-regulated or higher (53):
- ADAMTS1 (ADAM metallopeptidase with thrombospondin type 1 motif 1)
- ADM (adrenomedullin)
- AKR1C1 (aldo-keto reductase family 1 member C1)
- AKR1C2 (aldo-keto reductase family 1 member C2)
- BLVRB (biliverdin reductase B)
- CAVIN3 (caveolae associated protein 3)
- CDH1 (cadherin 1)
- COL4A1 (collagen type IV alpha 1 chain)
- COL4A2 (collagen type IV alpha 2 chain)
- COTL1 (coactosin like F-actin binding protein 1)
- CRYAB (crystallin alpha B)
- CX3CR1 (C-X3-C motif chemokine receptor 1)
- DDX3Y (DEAD-box helicase 3 Y-linked)
- DEFB1 (defensin beta 1)
- DUSP1 (dual specificity phosphatase 1)
- EIF1AY (eukaryotic translation initiation factor 1A Y-linked)
- EMX2 (empty spiracles homeobox 2)
- FAS (Fas cell surface death receptor)
- FLRT3 (fibronectin leucine rich transmembrane protein 3)
- G0S2 (G0/G1 switch 2)
- GABBR2 (gamma-aminobutyric acid type B receptor subunit 2)
- HEY1 (hes related family bHLH transcription factor with YRPW motif 1)
- HLA-G (major histocompatibility complex, class I, G)
- HLX (H2.0 like homeobox)
- HMOX1 (heme oxygenase 1)
- IL1RN (interleukin 1 receptor antagonist)
- KDM5D (lysine demethylase 5D)
- KLHDC10 (kelch domain containing 10)
- KRT19 (keratin 19)
- LOC100505650
- MAOA (monoamine oxidase A)
- MEIS2 (Meis homeobox 2)
- MNDA (myeloid cell nuclear differentiation antigen)
- NIBAN1 (niban apoptosis regulator 1)
- NR3C1 (nuclear receptor subfamily 3 group C member 1)
- NRN1 (neuritin 1)
- PDZK1 (PDZ domain containing 1)
- PPP1R15A (protein phosphatase 1 regulatory subunit 15A)
- RPS4Y1 (ribosomal protein S4 Y-linked 1)
- SERPINB2 (serpin family B member 2)
- SEZ6L2 (seizure related 6 homolog like 2)
- SLC4A4 (solute carrier family 4 member 4)
- SLC7A11 (solute carrier family 7 member 11)
- SMARCA1 (SNF2 related chromatin remodeling ATPase 1)
- SNAP25 (synaptosome associated protein 25)
- STMN2 (stathmin 2)
- TACSTD2 (tumor associated calcium signal transducer 2)
- TFAP2A (transcription factor AP-2 alpha)
- TFPI2 (tissue factor pathway inhibitor 2)
- TSKU (tsukushi, small leucine rich proteoglycan)
- WFDC2 (WAP four-disulfide core domain 2)
- WIPI1 (WD repeat domain, phosphoinositide interacting 1)
- YPEL5 (yippee like 5)

Down-regulated or lower (42):
TMEM45A GCH1 COMP CCL20 NLRP2 RRM2 NFATC3 SLCO4A1 SMC1A GSPT2 PLAT CEACAM5 TNFSF10 SLC16A1 LUM WASHC4 LOXL1 SPINK1 EIF1AX PGK1 DCN FGB PCNA SLC19A2 CEACAM6
DHCR24 NETO2 PDGFRA SLC12A2 AGR2 MCM4 MYB MMP12 EIF5 SPARC COL10A1 PRDX4 PNMA2 ANK3 CEMIP BGN BRCA1
